Organism: Homo sapiens
Source: Harmonizome dataset Tahoe Therapeutics Tahoe 100M Perturbation Atlas
Set type: drug perturbation
Association: gene-drug perturbation associations by differential expression of gene following drug perturbation
Measurement: gene expression by RNA-seq

Increased expression (100):
AKAP12 FNDC3B EFNA5 SDK1 PDE4D SOD2 SIPA1L1 TANC2 TRIO AGAP1 HMGA2 HIPK2 CD44 DOCK5 MAP4K4 CD55 HIVEP2 ZEB2 USP34 PITPNC1 TGM2 RERE NAV2 GPRC5A ANKRD28
FAM20C PTPN12 PID1 TFPI AKAP13 OSMR SIK3 SRGAP1 GPC6 FKBP5 NRG1 HIF1A ABTB2 PRELID2 MACF1 IRAK3 ATXN1 TBC1D8 TEAD1 ADD3 DSCAM DIP2C DNER MAGI2 PPFIBP1
MYO1E GALNT18 MBNL1 RBM39 KYNU MSRB3 TOP1 NPAS2 PCNX1 NRCAM ARHGAP5 VMP1 DOCK4 MCL1 EEF2 ASPH NRP1 NR3C1 EPS8 PDLIM5 RAD51B FN1 RUNX2 STXBP5 GFPT2
NAMPT TPST1 ZC3H12C RAB27B PALM2AKAP2 CDH13 ASCC3 ZSWIM6 SLC44A1 IMMP2L SH3RF3 GLCCI1 CTNND1 HDAC4 LOX EXT1 IL6ST VEGFA NTN4 ELL2 SLTM SEPTIN9 ADAM10 GBE1 TSC22D3

Decreased expression (100):
GAPDH, HSP90B1, TMSB10, HSPA5, FTL, PTMA, VIM, P4HB, IER3, RPLP1, CXCL8, LMAN1, COXFA4L3, RPS19, PTGS2, RPL35A, SYT1, RPL36, RPS8, RPS6, STC1, HMGA1, RIOK3, RPL34, RPL32,
DDIT3, TMEM263, MAP1B, B2M, EIF1, CNOT2, BHLHE40, BASP1, RPS21, PFN1, S100A6, RPL12, PGK1, H1-0, GOLGA4, NDRG1, RPS5, CYP1B1, MAP1LC3B, MRPS6, WASF2, S100A9, KDM3A, MARCKS, PDIA3,
MT2A, RPL23, RPS24, SERPINB1, RPL18, GARS1, UBA6, ENO1, BTG1, YBX3, SEC61G, RPL19, PKM, WSB1, S100A10, ACBD3, RPLP2, CCNI, GSTP1, HSP90AA1, WDR45B, RPLP0, RAB7A, ALDH1A3, HSPD1,
RPS29, MECOM, OXSR1, RPL17-C18orf32, SQSTM1, LOC112694756, PSD3, ARF4, PTGIS, EGR1, RAI1, RPS11, EIF4A1, RPS17, CDH2, SAMD9, IGFBP3, PDIA4, HILPDA, RPL28, ADM, PTPRR, KCNQ5, RPS12, RPS16

Gene set: Citalopram (hydrobromide)_NCI-H1792
Citalopram (hydrobromide) perturbation in NCI-H1792 cell line (Tahoe Therapeutics)
